Experiment: DLX5 KO MOUSE GSE22381 CREEDSID GENE 29 DOWN
Species: Mus musculus (genes given as human orthologs)
Database: ChEA3 benchmark signatures
Content: genes that go down after a single transcription factor is knocked out, knocked down or overexpressed (GEO study)

Genes (289):
ABHD1, ABHD3, ACYP2, ADGRA2, AFG2B, AGL, ALDH1A1, ALPK2, ANXA2, ANXA3, APCDD1, APOBEC2, ARF4, ASAH1, ASB4, ATP10A, ATP6AP2, BAMBI, BCAT2, BDH1, BLNK, BMP4, BPGM, CACNA2D3, CCN2,
CDA, CDH1, CDH11, CEACAM1, CELA1, CERS3, CHL1, CHMP2B, CLDN10, CLDN8, CLEC1B, CNN2, CNR1, CNTN6, CNTNAP4, COL11A1, COL11A2, COL14A1, COL4A5, COL5A3, COLEC12, COX7A1, CPA6, CPNE8, CRIM1,
CRYAB, CYBRD1, CYP46A1, DCAF10, DCT, DECR1, DECR2, DKK1, DKK2, DMKN, DNASE1, DNASE1L1, DNER, DPP4, DRGX, DSC2, DYNC1I1, EEA1, EFEMP1, EHHADH, ELF1, ELOVL1, EMILIN2, ENPP1, EPHB4,
FAP, FASTKD1, FEZ1, FHOD1, FILIP1L, FKBP9, FOS, FOSB, FOSL2, FREM2, FRRS1, FST, FXYD3, GAN, GAP43, GAS1, GAS2L3, GATA3, GBX2, GCNT1, GDF10, GINM1, GJA4, GLIS3, GNA13,
GNPTAB, GORAB, GPC2, GPX2, GSR, GSTT2, GTF2F2, GUCY2EP, GULP1, HACD1, HAO1, HAPLN1, HIPK3, HOXD4, HTRA1, HYI, IDI2, IFITM3, IGFBPL1, IL18, ILDR1, IRF6, IRS1, IRS2, IRS4,
ITGA6, ITGBL1, ITPA, JAZF1, KCNC2, KCTD12, KDELR3, KERA, KIF26B, KLF6, KLHL42, KLHL8, KRT23, LAMB3, LCP1, LDHC, LDOC1, LGR5, LHFPL6, LIN28A, LIPH, LMO4, LRATD1, LRRTM1, LSAMP,
LUM, LURAP1L, LY6G6D, LYPD6, LYPD6B, MAMDC2, MANBA, MAOB, MCCC2, MECR, MFSD6, MGLL, MIA, MICALL2, MID1IP1, MME, MSX1, MSX2, MUC15, MYO5C, MYOT, MYZAP, NALCN, NAT2, NEUROG3,
NIPAL4, NIPSNAP2, NPY, NR3C2, NRP2, NUAK1, NXPE4, OLFM2, OLIG1, OVGP1, PAG1, PAQR6, PAX8, PCOLCE, PCOLCE2, PDLIM2, PERP, PLAC8, PM20D1, PMEL, PMP22, POF1B, POLR3G, PON3, PPIP5K1,
PPIP5K2, PPM1J, PRDM1, PROCR, PRR5L, PRSS56, PTH1R, PTHLH, PTN, PUS7, PYY, RAB33B, RAD51C, RADIL, RASL11B, RBBP9, RDH11, RGS10, RGS2, RNF128, RNF135, RNF6, RNLS, RPA3, RPRM,
RSPO3, SGK1, SKA3, SLC2A3, SLC30A4, SLC35F3, SLC36A4, SLC38A4, SLC44A3, SLC7A3, SMPX, SNHG3, SNX7, SORCS1, SOX17, SOX2, SOX2-OT, SP8, SPAG1, SPINK2, SSTR1, ST3GAL5, STARD8, STMND1, SUMF2,
SVEP1, SVOPL, TAF1A, TAGLN, TAPBPL, TENT5A, TGFB2, TH, THBS1, THG1L, TIRAP, TLE1, TMEM14A, TMEM185B, TMEM278, TMPPE, TNIP2, TOR4A, TRIM13, TSEN15, TSPO, TTR, TUBD1, TULP2, TVP23B,
TWIST1, TXNDC16, USP18, VEGFC, VIT, VNN1, VWC2, WLS, WNT5A, ZC3H13, ZCCHC10, ZIC1, ZIC2, ZSWIM7
